Ubiquitinated Insoluble Proteins In The Brains Of Q175 Mice PMID31138642
Homo sapiens, Enrichr library HDSigDB Human 2021

Study: PMID:31138642
Set type: gene signatures collected for Huntington's disease research
Resource: https://www.hdinhd.org/

Genes (37):
- H2BC11 (H2B clustered histone 11)
- KMT2D (lysine methyltransferase 2D)
- NEFL (neurofilament light chain)
- PAFAH1B1 (platelet activating factor acetylhydrolase 1b regulatory subunit 1)
- H2BC21 (H2B clustered histone 21)
- SLC12A2 (solute carrier family 12 member 2)
- CLDN10 (claudin 10)
- AAK1 (AP2 associated kinase 1)
- MPRIP (myosin phosphatase Rho interacting protein)
- DUSP15 (dual specificity phosphatase 15)
- NEFH (neurofilament heavy chain)
- SMARCA2 (SWI/SNF related BAF chromatin remodeling complex subunit ATPase 2)
- TARDBP (TAR DNA binding protein)
- FUS (FUS DNA/RNA binding protein)
- CAVIN1 (caveolae associated protein 1)
- UBQLN2 (ubiquilin 2)
- CRYAB (crystallin alpha B)
- CTNNA2 (catenin alpha 2)
- H2BC10 (H2B clustered histone 10)
- MYO5A (myosin VA)
- H2BC7 (H2B clustered histone 7)
- CFAP263 (cilia and flagella associated protein 263)
- SPTBN1 (spectrin beta, non-erythrocytic 1)
- GNA11 (G protein subunit alpha 11)
- H2BC4 (H2B clustered histone 4)
- H2BC6 (H2B clustered histone 6)
- DNAJA1 (DnaJ heat shock protein family (Hsp40) member A1)
- PURA (purine rich element binding protein A)
- EPN2 (epsin 2)
- H2BC8 (H2B clustered histone 8)
- VAMP7 (vesicle associated membrane protein 7)
- MINK1 (misshapen like kinase 1)
- ITM2B (integral membrane protein 2B)
- MACF1 (microtubule actin crosslinking factor 1)
- SGTA (small glutamine rich tetratricopeptide repeat co-chaperone alpha)
- HSPA8 (heat shock protein family A (Hsp70) member 8)
- H2BC5 (H2B clustered histone 5)
